Cell-essential genes in ORL-188
Homo sapiens, BioGRID ORCS

Authors screened for genes whose KO resulted in decreased fitness in this oral squamous carcinoma cell line

Cells: ORL-188 (Oral Squamous Cell Carcinoma Cell Line)
Setup: Timecourse, 18 Days
Phenotype: cell proliferation
Library: Human Improved Genome-wide Knockout CRISPR Library (CRISPRn, knockout, Cas9)
Format: Pool, negative selection
Genes scored: 17995
Analysis: MaGeCK
Hit criterion: Score.3 (FDR) < 0.05
Study: Chai AWY (2020), PMID 32990596

Hits (1133):
CENPM, PPP1R8, SF3B5, PSMG4, ARPC4, BRF1, SF1, PRPF38A, RPL13, PFDN5, ALG2, UBE2M, PSMB5, SNU13, RPL23, AURKB, IMP3, U2AF1, CRCP, CCND1, DTL, GPN2, EIF4A3, RPL28, SNRPD3,
CDK1, LSM4, CDC27, ATP6V0C, PFDN2, RPS8, SRP54, RPL36, EIF3A, KIF23, TUT1, SACM1L, YRDC, MYC, FAU, PUF60, SBDS, EIF1AX, CDC45, TICRR, LTO1, SF3B3, POLD1, ADAR, SPC24,
CKAP5, CSE1L, LSM7, IARS1, TYMS, UBA52, POLR2F, VCP, TRMT112, RUVBL2, VPS28, DDX54, INTS11, MEPCE, SDE2, BCL2L1, DKC1, SRSF2, ARFRP1, WDR33, MCM7, BIRC5, MCM2, RPL18, CNOT3,
RANGAP1, RAN, MAX, WDR18, PHB2, CRNKL1, UBE2I, TPI1, EIF3B, NIP7, PRPF19, RBMX, SF3B6, GINS4, SNRPF, PSMC4, SART3, RFC5, USP39, UBE2C, GINS2, CPSF3, CDC23, RPS19, RACK1,
RRM1, NUP88, ELOB, LUC7L3, ERH, GPN1, CTDP1, PCBP1, NUTF2, SEC13, INTS6, RPP38, CENPA, MARS1, TUBGCP6, RPL11, ATP6V1A, PCID2, INTS9, PSMB4, NSF, AQR, RPL37A, TOP2A, CDC16,
COPB2, SMU1, TIMM10, ALYREF, CLP1, SRSF10, GMPPB, AARS1, XRCC6, ESPL1, POLR3H, POLR3K, MED11, RPA2, NAT10, SF3A3, POLR2H, HSPA9, NPLOC4, ATP6V0D1, INTS10, PHB1, PPP2CA, CDC20, GUK1,
NOP58, DUT, RBM10, HSCB, MDN1, RPS3, EIF2B2, EFTUD2, TBCD, PTPN23, CHMP7, SNRPD1, NAA50, MFAP1, EEF2, ARL2, BANF1, TRNT1, COPA, RAD51, CCT8, CHMP6, RPL8, PRPF4, TUBGCP4,
SNRNP25, CIAO2B, ARMC7, SUPT6H, JUNB, EFL1, SARS1, RBM14, MCM3AP, PLK1, DDX49, SF3B4, CSTF3, POLR2G, ILF3, ABCE1, PPP1CA, XAB2, COPS5, DYNLRB1, CDT1, SNRNP200, ERCC3, THOC3, ALDOA,
ELAC2, PSMB2, SUPT5H, HYPK, PRMT1, MAD2L1, RPS20, NCAPG, SEC61A1, SYMPK, MED20, RPS12, THOC2, NELFCD, UTP6, PKMYT1, CLTC, BUB3, POLR1B, ARIH1, DMAP1, AAMP, ALG1, UBL5, RPS23,
WDR77, TBCB, PAK1IP1, DBR1, TRIM37, SMG6, LSM2, PDCL, PHAX, POLR2A, GSPT1, ZPR1, PHF5A, NUP93, VARS1, SMC1A, TXNL4A, LAS1L, RPS11, TRAPPC3, OSGEP, DHDDS, NARS1, POP5, PPIL2,
HNRNPL, MCM5, GARS1, GPI, NSL1, GRB2, PRPF38B, PMF1, H2BC9, RPLP1, SRP19, IGBP1, KAT8, TTC27, CTCF, TSLIG1, LONP1, CFAP298, PSMA2, NOP16, COPZ1, ANAPC2, TINF2, RCC1, UTP4,
PGD, RPLP2, SUPT16H, UFD1, COPS4, EIF3G, TUBB, FARSA, RRM2, NOP56, SETD1A, RPS16, OGT, DDOST, DDX47, UXT, DAD1, AP2S1, COPS6, SNW1, PSMA6, TAF1C, POLR3A, NELFB, POLR2E,
NUP133, GTPBP4, CHAF1B, INTS2, ATP6V1B2, CDK11A, RPS9, SRSF1, PRELID3B, QARS1, RRP9, GPKOW, SNAPC3, EIF2B4, SAE1, PPP4C, CSNK1A1, DDX39B, TUBA1B, WDR43, RPL3, POLR2L, CINP, TANGO6, WDR75,
SNUPN, RPA3, CMPK1, TRMT5, UTP20, PRPF8, INCENP, HNRNPK, DYNC1H1, GNL3, NAA15, RTF2, DDX20, CHMP2A, TOP3A, FERMT1, SPRTN, POLR2C, PPWD1, CHEK1, UFC1, PRPF31, SNAP23, PLRG1, PSMB3,
LSM11, NUP155, FNTA, COPS8, STRAP, LARS1, POM121C, KIF18A, INTS5, MED24, SMC6, TONSL, FDX2, GTF2IRD2B, TRIAP1, ATP2A2, RFC3, EIF1AD, PSMC3, RPL10A, RPL35, ATG9A, BRF2, TXNL4B, DNMT1,
NCAPG2, ANAPC10, RBX1, IKBKG, MED27, MAT2A, PES1, RRN3, GINS1, EIF3D, NHP2, CCT7, SOD1, BRD4, PRMT5, FBXO5, ZMAT2, WWTR1, DDX56, BUD23, NLE1, DHX37, POLR3E, CDIPT, POLR2I,
KPNB1, TSR1, UTP25, PRELID1, SF3B2, KARS1, ATP6V1H, EXOSC9, POP1, RBBP5, ACTR10, YPEL5, KIF11, NOL10, NCBP1, SRSF11, TAF1B, UTP11, MED4, UBTF, RPL18A, USP5, WDR70, SRSF3, PSMA7,
ECD, POC1A, NUBP1, ABCB7, RPP14, SKIC8, DCTN3, GTF3C1, TTI2, SUGP1, EIF6, PDPK1, SRBD1, MOCS3, ACTR2, RPL19, CDC73, CCDC86, URI1, UBA1, PPIL4, POLR3C, EPRS1, ELP1, GNB1L,
DYNC1I2, NRF1, POLD2, PSMA3, NIFK, FARSB, RRS1, NOL6, PSMG3, RPP21, HMGCS1, NCBP2, EGFR, RBM17, CCT4, PTPN11, SRSF7, RPF1, VPS25, RNPC3, SDHC, SMC3, RAD51C, RBBP6, SAMM50,
LCE2A, SNAPC2, HJURP, DCTN5, PWP2, NSMCE1, PREB, MCM3, SF3A2, ERBB3, SYS1, TUBB4B, USP7, NAA20, TIMM13, CWC22, RPA1, POLR2D, TRAPPC1, ACTL6A, SMC4, EIF2B5, IPO13, TOPBP1, RBBP4,
DDX21, RPL27A, RACGAP1, SS18L2, PPAN, CCNL1, EIF3F, RBM25, FANCI, RHOA, WEE1, DNM2, POLA2, PPP1R10, CDK9, ISCU, RPL27, EHMT1, NDOR1, PCNA, PFN1, RPL15, EDF1, RPL4, GRPEL1,
PGM3, MRPL34, HNRNPU, RSL1D1, TSR2, UBE2L3, WBP11, CDC37, H2AC14, SRCAP, RHEB, GTF3C5, PSMD6, DCP2, NUDT21, VPS53, RPL13A, MAK16, YARS1, TUBG1, XRCC5, YAE1, ELOF1, PMPCB, SMC5,
SNF8, TOMM22, DIMT1, ZWINT, EIF3J, CDC123, SUPV3L1, PPA1, SPDL1, TOE1, TBL3, RAE1, YJU2, ERCC2, DDB1, EXTL3, ABCF1, EXOSC8, HEATR1, PSMD3, RPS7, CAPZB, ARCN1, CCNK, SLC7A6OS,
COPG1, CLNS1A, EXOSC6, WNK1, SPOUT1, ZNHIT2, TRAF2, NRBP1, INTS3, CIAO3, SHQ1, PAM16, KNTC1, DDX6, RABGGTB, SNRPB, PPP1R7, PRPF40A, RPF2, ACTR1A, NVL, SNRPD2, GEMIN5, TRAPPC8, RPS19BP1,
CLASRP, EIF2S3, SETD2, CDC7, PRC1, COPB1, CHMP4B, MED18, DDX5, POLR1H, MCM4, POLR1E, SKP1, WDR82, MED28, UPF1, POLR1C, NUS1, PNPT1, COPS2, PAFAH1B1, FNTB, INTS4, GTF2E1, AFG3L2,
RNMT, DDX10, PPP2R1A, DDX18, SF3A1, CCNA2, RPS13, MTPAP, PPP2R2A, DTYMK, ALG13, TNPO1, ATP6V1G1, INTS12, MAGOH, ATP5F1A, METTL16, MED12, KANSL3, NUP85, CDK6, ADAT3, CPSF2, THOC5, F8A3,
ACTR8, NCAPH2, CRK, XPO5, SLU7, ORC6, HDAC3, TXN, GLRX5, EXOSC4, URB1, MBD2, PSMB7, GFPT1, POLR1A, PCBP2, EWSR1, WDHD1, RPAP1, STN1, SLC2A1, RPLP0, HCFC1, EIF2B3, DONSON,
ELL, NPAT, MCM6, CENPC, SNRNP70, ATP6AP1, EIF3I, GTF3C4, STX4, ZBTB35, CXXC1, GGPS1, CHAF1A, MCL1, MED14, POLR1F, DHX16, SPCS3, IPO11, TIPARP, PNO1, TPRKB, SNRNP40, PLK4, MED31,
EIF3K, GRWD1, SYT15, SLC35B2, MAEA, KDM8, NCAPH, TOMM40, TFIP11, KRR1, RFC4, POLR3B, DNAAF10, PISD, MATR3, BOP1, ALG11, CWF19L1, CENPW, HINFP, PRR13, LIMS3, EXOSC2, NUF2, SMARCB1,
PGGT1B, MED22, CSNK2B, RFC2, TPX2, SDAD1, CARS1, SARS2, EPG5, CPSF1, RPS21, OSTC, PSMD14, NKAP, LYRM4, ARID2, STT3A, PDCD11, DPM2, IFITM3, SAP18, SNRNP27, DNAJC9, EIF3CL, TOP1,
ATP6V1E1, ANAPC11, APIP, ACTR3, GGTLC2, TELO2, RPS4X, CCNC, YARS2, SENP6, NUP205, CEBPZ, RTCB, IGF1R, EIF3L, CCAR1, VRK1, CCT3, RTEL1, LSM5, BYSL, RRP1, PSMD1, GTF2H2C, CDK7,
VBP1, RB1CC1, PRPF3, FADD, TAF1A, DNLZ, SRP72, NUP160, ENO1, GAPDH, LIAS, NUMA1, HAUS5, EDC4, DHX9, NOB1, AP2M1, SSBP1, ELP2, DPM3, VMP1, H2BC4, ANAPC4, MTREX, COPE,
URB2, PPP1CB, ACTB, NHLRC2, CTU2, SNRPA1, CRKL, RIOK2, RPL36A, WDR55, NAPA, NOSIP, UBE2H, ANAPC1, YJU2B, SSU72, ATP6V1C1, RMP64, MSTO1, PRPF6, NOC2L, SPC25, CEP44, TM2D2, GTF2B,
DEXI, EIF4E, PPP1R12A, UBA5, NOL9, METTL14, SIN3A, EIF2S2, RPTOR, DCTN6, ORC4, WDR12, RARS1, GTF2E2, RCL1, ALG8, ANKLE2, WBP1, NOM1, PPP1R11, TTC1, GTF2A2, THOC6, RPE, KIN,
MMS19, MED6, HNRNPH1, PMF1-BGLAP, BCL2L13, UFL1, CENPN, WARS1, ENY2, LAMTOR4, CTU1, MRPL38, SLC35B1, TIMM44, RRP7A, USP37, BUD31, ELP3, DBF4, MAD2L2, FOSL1, ELP6, NOL7, KLF4, KANSL2,
RPL38, LARP7, SRPRA, GTF3A, MAP3K7, MARS2, FDXR, HTATSF1, WDR36, CHCHD4, OPA1, UPF2, ANLN, SMARCA5, HAUS1, PPME1, CCDC59, TRAPPC5, DHX15, LIN52, POLR2B, BAZ1B, ALG14, RAD1, PIK3R4,
CTNNBL1, MIS12, NOP9, GEMIN4, SON, DIS3, VDAC1, MYBBP1A, NCKAP1, WDR3, NEDD1, RPS5, STAG2, RAD17, GTF3C2, FBL, BIRC2, EXOSC7, AATF, NUCLEOLIN, RPL6, CENPK, CASC3, TOMM20, CDC5L,
ZFP36L1, NOP53, TNPO3, SAP30BP, BCAS2, PPA2, ATXN10, PAPSS1, GPS1, PTBP1, DHX36, CHERP, TIMM29, NUP214, ZNF559, HAPLN2, BOD1L1, HAUS7, NAF1, RPL30, CRCT1, VIRMA, EHMT2, H2AC17, RPN2,
UGCG, FAAP24, NOPCHAP1, MARCHF5, RGPD6, PPP5C, RPL5, RPL31, HNRNPM, NDC80, DCTN2, CAP1, CENPE, CCDC22, RPS15A, HIRA, AIRIM, GMPS, MRPL10, ACO2, PFDN1, TUBGCP2, TACC3, TARS1, ING3,
NUDC, VEZT, ELP4, GNL2, SYNCRIP, TTI1, RPS24, ZMAT5, SNAPC1, NRDE2, MED17, LTV1, GEMIN7, ARID4A, NEDD8, XPO1, ZRSR2, RRAGA, H2AC6, ZNF407, WDR1, PSMC6, PSMB6, EXOSC3, MCPH1,
POLD3, PSMD8, LSM10, SPNS1, IMP4, HEXIM1, ZNF574, HMGA1, H2BC3, NOLC1, CTR9, TRAPPC11, USP18, DGCR8, UPK3BL1, ZFP91, SLC25A3, EIF2S1, NAA10, U2AF2, CIAO1, ESS2, JMJD6, POT1, TAF10,
MRPL36, OIP5, RPL32, NEURL4, CCDC174, HNRNPH3, VPS37A, CHORDC1, GPX4, SUPT4H1, E4F1, TAF6, COG1, KRTAP5-10, WDR24, VPS16, MRPS6, NCF1, SRP68, SRP9, HAUS4, EFR3A, EIF5A, AFG2A, DNAJB11,
MPHOSPH8, SRPRB, NSA2, LARP1, TRRAP, MPIG6B, USP34, ELOC, H2BC6, MPDU1, SLC25A38, UBA6, PSMA4, AIFM1, CIRSR, FAM32A, MRPL55, COG8, ALG1L1P, DHX8, XRN2, TADA3, KATNB1, TUBGCP3, AFG2B,
PMPCA, YTHDC1, RPL14, EXOC3, MRPS21, LETM1, OTOP1, CTPS1, RPS15, VPS54, DNAJA3, MCRS1, GAK, POTEG, RIPK1, LCE1F, RANBP2, IARS2, THOC1, TRIP13, SFPQ, PHF10, INO80, COG3, CFAP20,
CCDC12, GNA11, SGF29, TBC1D7, ATP5PB, RPL17, ISG20L2, RPL26, SRRM1, UNC50, SHC1, TFDP1, DOLK, C19orf53, FKBP1A, ZBTB11, ATP1A1, RABGGTA, BRIX1, ORC3, PSMC2, DR1, RPS6, GTF2H3, WDR48,
DARS1, MRPS34, TUBA1C, RPL7, LSM3, RPSA, NAA38, BCL2L2-PABPN1
